PITPNM1
Homo sapiens, CM4AI KOLF21J CRISPRi Gene Perturbation Atlas, Harmonizome

Up-regulated genes (245):
ABCC9, ABHD1, ACTG2, ADAM18, ADH1A, ADH1B, AGBL4, AGR2, AKAP11, AKR7L, ALDH3B1, AMOT, ANKRD2, ANKRD40CL, ANKRD45, ARHGAP26, ARMC12, ASCL2, ATOH7, ATP1A4, BMP2, BSND, BTC, C11orf16, C11orf91,
C17orf107, C17orf78, C9orf152, CALHM1, CAMKMT, CCDC27, CCDC77, CCR8, CDH17, CFAP65, CLCF1, COMMD6, COX8C, CRHR1, CRLF1, CST7, CTRB1, CTSW, CXCL13, CXCR6, CXorf58, CYP26B1, CYP4B1, DDN, DLEU7,
DLK1, DSG3, DUSP29, DYNC2LI1, EDN2, EDNRA, EEA1, EFCAB12, EIPR1, ENKUR, ENTPD8, EPHX3, EPOP, ERLEC1, ERMP1, EXOC3L1, FAM220A, FAM43B, FAM9B, FAT1, FBLN7, FBN3, FBXO39, FCER2, FCGR3A,
FCN3, FIBP, FRK, GABRA4, GABRA6, GABRD, GAL3ST2, GART, GDNF, GML, GNG13, GNG5B, GNLY, GPR151, GPR22, GPR33, GPR85, GPT, GSTM5, HBZ, HDAC8, HDC, HELB, HEPN1, HKDC1,
HOATZ, HSPB9, IGFL3, INSRR, IZUMO1, KANSL1L, KCNAB1, KCNIP2, KCNJ1, KCNV1, KLF13, KPNA3, KRT15, KRT17, LEPROTL1, LMNTD2, LOC124901449, LOC124903233, LORICRIN, MAGED4, MAP1S, MAP3K12, MCHR2, METAP2, MGAM2,
MMP1, MOS, MPP4, MROH2A, MROH5, MXD3, MYCBPAP, NACA2, NAPSA, NEUROG3, NGEF, NHERF1, NLRP13, NMBR, NOTUM, NPC1L1, NPHP3, NPIPA8, NPR3, NSMCE2, OAS2, OR13H1, OR2A25, OR2AJ1, OR2B6,
OR51G1, OR52K1, OR6B1, OR6F1, P2RX2, PAK1, PBDC1, PCDHGA3, PDGFD, PDK4, PDYN, PLGLB2, PPM1M, PPP1R15A, PPP1R27, PPP1R3A, PRF1, PRODH2, PROK1, PROP1, PRR20G, PRSS54, PRSS55, PRSS57, PRTN3,
PSKH2, PTCH2, PTPN3, RAB40B, RAMP1, RANGRF, RNF112, RSPH6A, SETDB1, SFTPB, SIGLEC7, SLC45A2, SLC5A1, SLC5A3, SLC6A7, SLC7A4, SLITRK1, SMIM31, SMPD1, SMPX, SPG7, SPRED1, SPTBN2, SPTBN5, SRGAP3,
SSTR5, STARD6, STEAP4, STRIP1, SYCP3, SYNGR4, TAF1, TAF10, TAF2, TBC1D28, TBPL2, TDRD10, TECR, TEKTL1, TERB1, TEX101, THPO, THTPA, TLR4, TMEM176A, TMEM271, TMPRSS3, TNFAIP3, TPTE, TRAF3IP3,
TREX2, TSHZ1, TTC21B, TTC22, TTC38, TUBA3D, ULK1, UNC13C, UPK1A, VPS45, WFDC6, YWHAZ, ZBED4, ZBTB8A, ZDHHC21, ZEB2, ZG16, ZNF20, ZNF563, ZSWIM4
